Gene set: LJP006 PC3 24H-alvocidib-10
Species: Homo sapiens
Database: Enrichr library LINCS L1000 Chem Pert
Set type: genes differentially expressed after treatment with a drug or compound
Resource: https://clue.io/

Up-regulated or higher (152):
ABCC5, ACADM, ACKR3, ADA2, ADGRF5, ADH1B, ADIRF, AGA, ALDH2, ALDH5A1, AMFR, ANXA4, ARL3, ASAH1, ASPN, BEX1, BLNK, CADM1, CAPN1, CCDC170, CCN2, CCP110, CD24, CD36, CD38,
CD48, CD9, CDH1, CFH, CHMP4A, CILP, CLIC2, CLU, COL1A1, COL3A1, COLEC11, CPB1, CRIP1, CRP, CSF2RB, CYBA, DACT1, DDHD2, DHCR24, DSE, DUSP1, EFHD1, EGR1, EIF5A, ENPP2,
EPAS1, EPCAM, ERBB4, ESR1, F11R, F2R, FBN1, FGFR3, FGL2, FKBP1B, FMO2, FOLR1, FOSB, FRY, FSD1, GK, GLUD1, GPR183, GPX3, GRB14, GSN, GSTA1, GSTO1, H1-2, HBE1,
HCAR3, HGF, HIP1, HLA-DQA1, IDO1, IFI27, IFI6, IFITM1, IGF1R, IGFBP2, IGFBP5, IGFBP7, IGHM, IL1R1, ITGAV, ITM2A, ITM2C, LAMP3, LRRC17, LYN, MAGEA3, MAGEA6, MAN1A1, MDFIC, MPP1,
NID2, NOS3, NPR3, NTS, PDGFRL, PECAM1, PLAGL1, PLD3, PLS3, PLVAP, PPIB, PRKAR2B, PROS1, PSENEN, PSPH, PTP4A2, RAB11FIP1, RAB25, RAB31, RABAC1, RBP1, REEP5, RGS1, RRAGD, SCNN1A,
SELENOP, SERPINA1, SERPINA5, SERPINE1, SERPINF1, SERPING1, SFRP4, SLC1A4, SLC27A2, SLC39A6, ST6GALNAC2, STAB1, TCF4, TEK, TFPI, THBS1, THY1, TMEM14B, TMT1A, TPGS2, TSPAN7, TUSC3, TXN, UCP2, VAV3,
WIF1, XIST

Down-regulated or lower (111):
- ADO (2-aminoethanethiol dioxygenase)
- ADORA2B (adenosine A2b receptor)
- ADRB2 (adrenoceptor beta 2)
- ARHGEF3 (Rho guanine nucleotide exchange factor 3)
- ATP1B1 (ATPase Na+/K+ transporting subunit beta 1)
- AURKA (aurora kinase A)
- AXIN1 (axin 1)
- BLCAP (BLCAP apoptosis inducing factor)
- CA2 (carbonic anhydrase 2)
- CALML5 (calmodulin like 5)
- CANT1 (calcium activated nucleotidase 1)
- CAST (calpastatin)
- CCNA2 (cyclin A2)
- CCNB2 (cyclin B2)
- CDC20 (cell division cycle 20)
- CDC25A (cell division cycle 25A)
- CDC25B (cell division cycle 25B)
- CDC42EP3 (CDC42 effector protein 3)
- CDC42EP4 (CDC42 effector protein 4)
- CDCA4 (cell division cycle associated 4)
- CDK1 (cyclin dependent kinase 1)
- CEBPB (CCAAT enhancer binding protein beta)
- CHORDC1 (cysteine and histidine rich domain containing 1)
- CHRNA1 (cholinergic receptor nicotinic alpha 1 subunit)
- COL13A1 (collagen type XIII alpha 1 chain)
- CRK (CRK proto-oncogene, adaptor protein)
- CX3CR1 (C-X3-C motif chemokine receptor 1)
- DDX39A (DExD-box helicase 39A)
- DKK1 (dickkopf Wnt signaling pathway inhibitor 1)
- DNAJA1 (DnaJ heat shock protein family (Hsp40) member A1)
- DNAJB1 (DnaJ heat shock protein family (Hsp40) member B1)
- DUSP4 (dual specificity phosphatase 4)
- DUSP6 (dual specificity phosphatase 6)
- ENC1 (ectodermal-neural cortex 1)
- FCGBP (Fc gamma binding protein)
- FN1 (fibronectin 1)
- FOSL1 (FOS like 1, AP-1 transcription factor subunit)
- GBP2 (guanylate binding protein 2)
- HMGCS1 (3-hydroxy-3-methylglutaryl-CoA synthase 1)
- HOXA10 (homeobox A10)
- HOXA11 (homeobox A11)
- HSPA8 (heat shock protein family A (Hsp70) member 8)
- IFI16 (interferon gamma inducible protein 16)
- IRS2 (insulin receptor substrate 2)
- JMJD6 (jumonji domain containing 6, arginine demethylase and lysine hydroxylase)
- KANK1 (KN motif and ankyrin repeat domains 1)
- KCNN4 (potassium calcium-activated channel subfamily N member 4)
- KDM3A (lysine demethylase 3A)
- KEAP1 (kelch like ECH associated protein 1)
- KIF20A (kinesin family member 20A)
- KRT14 (keratin 14)
- KRT15 (keratin 15)
- LBR (lamin B receptor)
- LDLR (low density lipoprotein receptor)
- LTF (lactotransferrin)
- MAFF (MAF bZIP transcription factor F)
- MKNK2 (MAPK interacting serine/threonine kinase 2)
- MLPH (melanophilin)
- MTMR11 (myotubularin related protein 11)
- MYBPC1 (myosin binding protein C1)
- NEFL (neurofilament light chain)
- NET1 (neuroepithelial cell transforming 1)
- NGDN (neuroguidin)
- NKX3-1 (NK3 homeobox 1)
- NOP56 (NOP56 ribonucleoprotein)
- NOTCH2 (notch receptor 2)
- NPAS2 (neuronal PAS domain protein 2)
- NRIP1 (nuclear receptor interacting protein 1)
- NUP62 (nucleoporin 62)
- NUP85 (nucleoporin 85)
- PARP2 (poly(ADP-ribose) polymerase 2)
- PCNA (proliferating cell nuclear antigen)
- PEG10 (paternally expressed 10)
- PLK1 (polo like kinase 1)
- PRKCA (protein kinase C alpha)
- RBM39 (RNA binding motif protein 39)
- RGS2 (regulator of G protein signaling 2)
- RIN2 (Ras and Rab interactor 2)
- RRAS2 (RAS related 2)
- RREB1 (ras responsive element binding protein 1)
- S100A7 (S100 calcium binding protein A7)
- S100A8 (S100 calcium binding protein A8)
- S100A9 (S100 calcium binding protein A9)
- SERPINB2 (serpin family B member 2)
- SERPINB5 (serpin family B member 5)
- SERTAD2 (SERTA domain containing 2)
- SESN1 (sestrin 1)
- SFN (stratifin)
- SLC16A3 (solute carrier family 16 member 3)
- SLC5A3 (solute carrier family 5 member 3)
- SLCO4A1 (solute carrier organic anion transporter family member 4A1)
- SOX9 (SRY-box transcription factor 9)
- SPRY2 (sprouty RTK signaling antagonist 2)
- SUV39H1 (SUV39H1 histone lysine methyltransferase)
- TCN1 (transcobalamin 1)
- TFAP2C (transcription factor AP-2 gamma)
- TIAM1 (TIAM Rac1 associated GEF 1)
- TIPARP (TCDD inducible poly(ADP-ribose) polymerase)
- TLE1 (TLE family member 1, transcriptional corepressor)
- TNC (tenascin C)
- TOB1 (transducer of ERBB2, 1)
- TOMM70 (translocase of outer mitochondrial membrane 70)
- TUBA4A (tubulin alpha 4a)
- USP22 (ubiquitin specific peptidase 22)
- WDR6 (WD repeat domain 6)
- WEE1 (WEE1 G2 checkpoint kinase)
- ZFP36L1 (ZFP36 like 1 zinc finger CCCH-type)
- ZFP36L2 (ZFP36 like 2 zinc finger CCCH-type)
- ZHX2 (zinc fingers and homeoboxes 2)
- ZNF22 (zinc finger protein 22)
- ZNF266 (zinc finger protein 266)
